Organism: Homo sapiens
Source: Enrichr library LINCS L1000 Chem Pert
Set type: genes differentially expressed after treatment with a drug or compound
Resource: https://clue.io/

Up-regulated or higher (81):
- PON2 (paraoxonase 2)
- MVP (major vault protein)
- BST2 (bone marrow stromal cell antigen 2)
- MEF2C (myocyte enhancer factor 2C)
- PAPSS2 (3'-phosphoadenosine 5'-phosphosulfate synthase 2)
- EFNA1 (ephrin A1)
- SH3BGRL (SH3 domain binding glutamate rich protein like)
- GPM6A (glycoprotein M6A)
- CHN1 (chimerin 1)
- CYFIP2 (cytoplasmic FMR1 interacting protein 2)
- GRIA2 (glutamate ionotropic receptor AMPA type subunit 2)
- NDUFAF3 (NADH:ubiquinone oxidoreductase complex assembly factor 3)
- H1-2 (H1.2 linker histone, cluster member)
- PRAF2 (PRA1 domain family member 2)
- SHTN1 (shootin 1)
- ITPRID2 (ITPR interacting domain containing 2)
- MYO6 (myosin VI)
- ZNF580 (zinc finger protein 580)
- NUPR1 (nuclear protein 1, transcriptional regulator)
- ADIRF (adipogenesis regulatory factor)
- SOX2 (SRY-box transcription factor 2)
- TPD52 (tumor protein D52)
- MSRB2 (methionine sulfoxide reductase B2)
- RNASE1 (ribonuclease A family member 1, pancreatic)
- GPM6B (glycoprotein M6B)
- WDR13 (WD repeat domain 13)
- PDCD4 (programmed cell death 4)
- SHC1 (SHC adaptor protein 1)
- BEX1 (brain expressed X-linked 1)
- MMP24 (matrix metallopeptidase 24)
- ATF3 (activating transcription factor 3)
- RHOBTB3 (Rho related BTB domain containing 3)
- PTGS1 (prostaglandin-endoperoxide synthase 1)
- LIMCH1 (LIM and calponin homology domains 1)
- DAB2 (DAB adaptor protein 2)
- PYGL (glycogen phosphorylase L)
- PRR7 (proline rich 7, synaptic)
- SCAND1 (SCAN domain containing 1)
- CDKN1B (cyclin dependent kinase inhibitor 1B)
- BEX4 (brain expressed X-linked 4)
- CSRP1 (cysteine and glycine rich protein 1)
- GAS1 (growth arrest specific 1)
- MINDY1 (MINDY lysine 48 deubiquitinase 1)
- MARCKSL1 (MARCKS like 1)
- FIS1 (fission, mitochondrial 1)
- PPP2R2B (protein phosphatase 2 regulatory subunit Bbeta)
- ST6GALNAC5 (ST6 N-acetylgalactosaminide alpha-2,6-sialyltransferase 5)
- TPP1 (tripeptidyl peptidase 1)
- LYPD1 (LY6/PLAUR domain containing 1)
- DPM3 (dolichyl-phosphate mannosyltransferase subunit 3, regulatory)
- COLEC12 (collectin subfamily member 12)
- RRP12 (ribosomal RNA processing 12 homolog)
- CDH11 (cadherin 11)
- SALL2 (spalt like transcription factor 2)
- ORAI3 (ORAI calcium release-activated calcium modulator 3)
- CCNG2 (cyclin G2)
- ATP5MC2 (ATP synthase membrane subunit c locus 2)
- SLC67A1 (solute carrier family 67 member 1)
- ARHGAP29 (Rho GTPase activating protein 29)
- PRKAR2B (protein kinase cAMP-dependent type II regulatory subunit beta)
- HCFC1R1 (host cell factor C1 regulator 1)
- GGA1 (golgi associated, gamma adaptin ear containing, ARF binding protein 1)
- HIGD2A (HIG1 hypoxia inducible domain family member 2A)
- ERBB3 (erb-b2 receptor tyrosine kinase 3)
- ZCCHC24 (zinc finger CCHC-type containing 24)
- H1-10 (H1.10 linker histone)
- SERPINB9 (serpin family B member 9)
- NR2F1 (nuclear receptor subfamily 2 group F member 1)
- ATP9A (ATPase phospholipid transporting 9A)
- NME3 (NME/NM23 nucleoside diphosphate kinase 3)
- GSN (gelsolin)
- LIPA (lipase A, lysosomal acid type)
- MEIS1 (Meis homeobox 1)
- REEP1 (receptor accessory protein 1)
- TOX3 (TOX high mobility group box family member 3)
- JUND (JunD proto-oncogene, AP-1 transcription factor subunit)
- BEX3 (brain expressed X-linked 3)
- SYT17 (synaptotagmin 17)
- CELF2 (CUGBP Elav-like family member 2)
- ITM2C (integral membrane protein 2C)
- COBL (cordon-bleu WH2 repeat protein)

Down-regulated or lower (54):
- S100A2 (S100 calcium binding protein A2)
- MUC5AC (mucin 5AC, oligomeric mucus/gel-forming)
- ELAVL1 (ELAV like RNA binding protein 1)
- COL6A2 (collagen type VI alpha 2 chain)
- SPRR3 (small proline rich protein 3)
- GCH1 (GTP cyclohydrolase 1)
- ZMYM2 (zinc finger MYM-type containing 2)
- PNP (purine nucleoside phosphorylase)
- KCNJ15 (potassium inwardly rectifying channel subfamily J member 15)
- IGFBP3 (insulin like growth factor binding protein 3)
- MICB (MHC class I polypeptide-related sequence B)
- DSP (desmoplakin)
- CD24 (CD24 molecule)
- KRT7 (keratin 7)
- MELK (maternal embryonic leucine zipper kinase)
- BCAT1 (branched chain amino acid transaminase 1)
- HSPH1 (heat shock protein family H (Hsp110) member 1)
- SERPINA1 (serpin family A member 1)
- PAICS (phosphoribosylaminoimidazole carboxylase and phosphoribosylaminoimidazolesuccinocarboxamide synthase)
- DKK1 (dickkopf Wnt signaling pathway inhibitor 1)
- GEM (GTP binding protein overexpressed in skeletal muscle)
- PTGER3 (prostaglandin E receptor 3)
- S100A9 (S100 calcium binding protein A9)
- EIF4EBP1 (eukaryotic translation initiation factor 4E binding protein 1)
- GRWD1 (glutamate rich WD repeat containing 1)
- MICAL2 (microtubule associated monooxygenase, calponin and LIM domain containing 2)
- S100A8 (S100 calcium binding protein A8)
- PDLIM1 (PDZ and LIM domain 1)
- GALNT14 (polypeptide N-acetylgalactosaminyltransferase 14)
- SLC5A3 (solute carrier family 5 member 3)
- FASTKD5 (FASTK mitochondrial RNA regulator 5)
- KRT5 (keratin 5)
- CSTA (cystatin A)
- CST7 (cystatin F)
- UBE2C (ubiquitin conjugating enzyme E2 C)
- AKR1C2 (aldo-keto reductase family 1 member C2)
- TACSTD2 (tumor associated calcium signal transducer 2)
- CCND1 (cyclin D1)
- SFRP1 (secreted frizzled related protein 1)
- BAG3 (BAG cochaperone 3)
- FOSL1 (FOS like 1, AP-1 transcription factor subunit)
- COL4A6 (collagen type IV alpha 6 chain)
- FGFR1 (fibroblast growth factor receptor 1)
- COL6A1 (collagen type VI alpha 1 chain)
- PIK3CD (phosphatidylinositol-4,5-bisphosphate 3-kinase catalytic subunit delta)
- LTF (lactotransferrin)
- KIT (KIT proto-oncogene, receptor tyrosine kinase)
- HSPA8 (heat shock protein family A (Hsp70) member 8)
- CD59 (CD59 molecule (CD59 blood group))
- MTHFD2 (methylenetetrahydrofolate dehydrogenase (NADP+ dependent) 2, methenyltetrahydrofolate cyclohydrolase)
- IER3 (immediate early response 3)
- AKR1C1 (aldo-keto reductase family 1 member C1)
- FABP5 (fatty acid binding protein 5)
- PLAUR (plasminogen activator, urokinase receptor)

Gene list: LJP009 A375 24H-GDC-0879-1.11
